Organism: Homo sapiens
Source: Harmonizome dataset NIBR DRUG-seq U2OS MoA Box Gene Expression Profiles
Set type: drug perturbation
Association: gene-drug perturbation associations by differential expression of gene following drug perturbation
Measurement: gene expression by RNA-seq

Increased expression (76):
RPLP1, RPS21, RPS29, RPL38, ROMO1, RPLP2, RPS3, ATOX1, COX8A, RPL18A, RPL37, RPL37A, RPS19, NDUFA9, MT1E, FAU, MZT2B, RPL18, RPS27, TIMM17B, RPL8, UBB, HCFC1R1, TIMP1, BOP1,
MLF2, RPL28, NDUFA3, COX6B1, UQCR10, RPS10, PSMB6, POLR2L, C19orf33, GSTP1, NF2, COMMD4, SNRPB, NDUFB10, RPL35A, VPS28, RPL35, COX5B, NDUFB7, HSPB1, PHPT1, MZT2A, RPL36, NDUFA11, MRPL14,
POLR2E, RPS5, COX6A1, TMEM258, LAMTOR4, MRPL40, NDUFV3, CISD3, MRPL13, MTLN, HSD17B10, SEC61A1, NDUFC2, LOC112694756, TMEM9, TBCB, EIF6, CLU, UQCR11, DTYMK, NDUFS5, ASAH1, LAGE3, CCDC167, SSNA1,
CCNI

Decreased expression (43):
NFKBIA, LRRC37B, RXYLT1, RBPJ, MYL6, RPL11, CDC20, SAV1, HRNR, SF3B6, CERS6, PPDPF, UBAP2, DCAF7, TARDBP, RNF11, SPG21, LDHB, FRMD5, ZNF740, GFM2, CMTM3, TOR1B, IFNGR1, STYXL1,
DAND5, MAGED1, RAD23B, FHL2, MSL3, TPM1, BAG2, CBX1, ACTN1, WWC2, KIF5B, INTS4, ALDH9A1, HERPUD1, BRF2, YBX1, PALLD, DNAJC11

Gene set: BC-20-WA90_0.01uM
Dose=0.01uM, Smarca2-IN-7, ATPase SMARCA2, SMARCA4 Inhibitor targeting SMARCA2, SMARCA4 (Novartis, 145986542)
Link: https://pubchem.ncbi.nlm.nih.gov/compound/145986542
